Daunorubicin-4 mg/kg in Saline-Rat-Kidney-5d
Rattus norvegicus, Enrichr library DrugMatrix

Set type: genes differentially expressed in rat or human cells and tissues after a compound
Resource: https://ntp.niehs.nih.gov/drugmatrix/

Up-regulated or higher (316):
Glod5, Marcks, Cpd, Cxcl12, Lypla2, Ivns1abp, Fasn, Rnf10, Cp, Inpp5f, Nid2, Gabarap, Prdx1, Mrps12, Atp5po, Cpne3, Puf60, Umod, Ip6k1, Plekhb2, Picalm, Tns1, Rpl10a, Eln, G0s2,
Nlgn2, C20h6orf136, Popdc2, Mxd4, Ccnt2, Ddx6, Rpl23, Ndufb8, Srsf5, Sparc, Lrp2, Atp5pb, Pdpk1, Acsm2, Nf1, Pts, Ndufa3, Ube2z, Tceal9, Phb2, Clp1, Nt5e, Arid2, Tpt1, Adipor2,
Snx2, Cdc50a, Smagp, Hmgb2, Gda, Ssr2, Cops9, Stt3b, Spp2, Sox18, Lrpap1, Cpeb4, Hmga2, Ndufs7, Pccb, Tpcn1, Sertad2, Mpc1, Cnn3, Id3, Slc4a4, Pacsin2, Msl2, Igfbp5, Stmn1,
Pdia3, Cltc, Rere, Calm3, C13h1orf115, Cycs, Vegfa, Nudt4, Cd48, Tagln, Abcb10, Dcn, Nrep, Bzw1, Rps20, Cnot7, Chchd3, Ybx1, C18h18orf32, Akr7a3, Atp6v1c1, Nap1l4, Bmpr2, Rps8, Terf2ip,
Psma6, Esd, Acss2, Mrps28, Rnps1, Ltbp4, Egf, Nudt21, LOC120102456, Glyatl2, Tacr1, Galnt2, Rbp1, Hnmt, LOC494529, Cmc1, Slc25a3, Rtl8a, HIAT1, Hsbp1, LOC103690178, Eif5, Fbln5, Hspa4, Plau,
Mob1a, Lrp6, Grhpr, Bex3, Gfm1, Pgam1, Ddc, Col6a3, Banf1, Clta, Col4a5, Cavin1, Eef1b2, Wsb2, Abhd17c, Dus1l, Klk1b3, Atp1b1, Tollip, Stmp1, Pcolce, Pecr, Add3, Rpl6, Csrp1,
Babam1, Prc1, Uso1, Stard7, RGD1561181, Ucp1, Slc38a2, Rps11, C17h6orf62-ps1, Dlg1, Col5a1, Ddx27, Adhfe1, Fat1, Pah, Calb1, Ankrd13c, Ranbp1, Mtpn, Bach1, Wls, Fndc3b, Sec22b, Mrfap1, Plac8,
Mgst1, Atp5mc3, Slc40a1, Etv5, Pole4, Swi5, Sc5d, Tpm4, Mgp, LOC690109, Rdh16, Sostdc1, Cltrn, Lsm14a, Slc22a18, Ccdc47, Spp1, Pitpnb, Plpbp, Ei24, Cmpk1, Degs1, Rnf5, Tagln2, Tnfsf12,
Cxxc5, Ndufaf8, Sdhb, Rarres2, Tubb4b, Tgm2, Spon1, Zeb1, Itm2c, Dnaaf9, Upb1, Tmem50a, Nedd4, Psmd11, Hmgn1, Pacc1, Atp2b1, Palm2akap2, Igsf11, Hspe1, Fyttd1, Cth, Sfrp2, Ak2, Psat1,
Cela1, Dst, Hnrnpa1, Coprs, Hspa8, Igfbp3, Tmem50b, Aspa, Aldh6a1, Sdhd, Mtmr2, Snx3, Tubb5, Aadat, Arl2bp, Atp5mc1, Pgk1, Adora3, Atp6v1a, Dao, Aifm1, Kmo, Ube2b, Chpt1, UGT1A6,
Plpp3, Cfl1, Ints13, Hipk1, Srrm2, Cisd1, Grem1, Dusp7, Ube2l3, Tsc22d4, Sult1c2a, Txn1, Bkgd, Snw1, Col4a1, Dynll1, Aldh3a2, Ndrg1, Laptm4b, Ca2, Atp5f1d, Churc1, Tmpo, Adss2, Irf2bpl,
Trappc1, Scd2, Desi2, C1qbp, Canx, Plod2, Rps19, Nap1l1, Gpx2, Erlin1, Atp5f1a, Smndc1, Cib1, Copz1, Ak3, Myl11, Ndufb11, Ppargc1a, Gdi2, Tmlhe, Atp5f1c, Gsta2, RGD1564906, Tnc, Eif4g2,
Ldha, Raly, Gspt1, Cdc42, Gstt3, Adam10, Rbpms2, Fermt2, G3bp2, Acat1, Dstn, Mrps24, Mccc1, Comt, Rab11b, Rida

Down-regulated or lower (284):
Abca2 Acaa1b Acaa2 Acadl Acadm Acadvl Acox1 Acy1 Adh1c Adi1 Afg3l2 Agpat1 Agxt2 Ahcy Ak4 Akr1b15 Alas2 Alb Amfr Anapc2 Anpep Anxa1 Apcs Apoe Arl1
Arl6ip5 Arpin Aspg Atp5mf Bsg Btg2 C1h11orf58 C1qa C1qc C5h1orf210 Cbs Ccl6 Ccn2 Cd63 Cd74 Cdh1 Cdhr5 Cdv3l1 Cept1 Ces1c Chd1l Cisd3 Clk2 Clk4 Cog2
Col18a1 Copb2 Cops4 Cox18 Cox5a Cox7a2l Cpq Crocc Cryab Crym Cstb Ctsh Ctss Cyb5a Cyp2c11 Cyp2e1 Dcxr Decr1 Depp1 Dhrs11 Dohh Dpp4 Dusp11 Echdc2 Eef2
Ehhadh Eif2b4 Eif2s1 Eif3h Eif4a1 Emc10 Enpep Eps8 Espn Ethe1 Etnk1 Exosc4 Exosc5 Fahd2a Fbp1 Fcgr3a Fcgrt Fgf9 Fmo1 Furin Fxyd2 Gadd45gip1 Gal Galnt11 Gamt
Gatm Gc Ggh Glul Gng13 Gnmt Gpr21 Gpx3 Grpel1 Gsta3 Gucy1b2 H1f0 Haao Hand1 Hao2 Hbs1l Hoga1 Hp Ibsp Idh3g Ikzf5 Ilk Inmt Inpp5b Irf7
Isca1 Itpa Kgd4 Khk Kiaa1191 Krt7 Lamp2 Larp4b Ldhal1 Lgals3bp Lhpp Lias LOC100910973 LOC302085 Ltap1 Lyz2 Macrod1 Macroh2a1 Manba Map2k5 Mdh1 Mesd Mgll Mif Mmp2
Mrpl15 Mrpl18 Mrpl28 Mrps23 Mrps35 Mrps5 Mrps9 Msrb1 Mtarc2 Nat8f3 Ndufa5 Ndufb10 Ndufb7 Ndufv2 Nedd4l Nedd8 Nherf1 Nme2 Npc2 Npm1 Nr0b2 Oas1k Odc1 Orai1 Osgin1
Ostf1 Pabir1 Papss1 Pbld1 Pck1 Pgap6 Pgcka1 Pgrmc1 Pi4ka Pklr Plbd2 Pmpca Pold4 Ppfia4 Prodh2 Prph Prr14 Prss8 Psma5 Psmb3 Psmb7 Psmc1 Psmc2 Psme1 Ptgds
Pttg1ip Pxmp4 Rab11a Rab17 Rab24 Rab29 Rack1 Rbis Rhoa Rin2 Rnaset2 Rnf128 Rnh1 Rpl12 Rpl35a Rpl39 Rps15 Rps17 Rps6 Rrp7a Rsl1d1 RT1-Da RT1-DMb Samm50 Sat2
Scp2 Sdcbp Sdf4 Sephs2 Sert1 Slc17a5 Slc22a1 Slc22a12 Slc22a2 Slc25a10 Slc25a25 Slc29a3 Slc2a5 Slc37a4 Slc3a1 Slco1a8 Slpi Smad5 Sod1 Srsf11 St3gal6 Stard10 Sypl1 Taldo1 Tbca
Tbce Thnsl2 Tln2 Tmed10 Tmed2 Tmed9 Tmem126a Tmem134 Tmem223 Tmem252 Tmem51 Tmem9b Tnip1 Tsc22d3 Tspan8 Tst Txnip Tyro3 Tyrobp Ubr7 Ugp2 Urgcp Urod Use1 Usp14
Usp3 Usp5 Vps25 Vps51 Wbp2 Wfdc2 Yipf1 Zfp354a Zfp36
